# Xylazine

Organism: Homo sapiens
Source: Enrichr library LINCS L1000 Chem Pert Consensus Sigs
Set type: genes differentially expressed after treatment with a drug or compound
Resource: https://maayanlab.cloud/sigcom-lincs/#/Download

Up-regulated or higher (244):
ACADL, ACKR1, ACSL1, ADD3, ADIRF, ADO, AGR2, AGT, AK4, ALDH1L1, ALOX5, AOX1, APOLD1, AQP1, AQP9, AREG, ARG1, ARHGDIB, ASB13, ASCL1, ASNSD1, ASPA, ASPN, ASS1, ATP6V1D,
AZGP1, BCL6, BIN1, BPHL, BTG2, CADPS2, CAMP, CAPN3, CCL19, CCNA2, CCND2, CD320, CD34, CD52, CDK4, CDKN1B, CEACAM6, CEBPD, CFB, CFH, CHI3L1, CHMP4A, CHN1, CIAO3, CISH,
COCH, COL4A3, COMP, CP, CPM, CRK, CST7, CTSH, CTSK, CXCL12, CXCL13, CYB5R3, CYP27B1, CYP2J2, CYTL1, DMAC2L, DNAJA3, DNTT, ECHDC3, EGF, EGR2, EIF2S1, ELOVL5, ELP5, EMC6,
ENPP2, EPS8, ERG, EXOSC4, F3, FABP7, FASTKD3, FBXO11, FEN1, FGFR3, FKBP5, FMO2, FXYD2, G0S2, GADD45G, GALNT6, GMPR2, GPM6B, GSTA1, GSTP1, GYG1, GYS1, GZMK, HAT1, HAUS4,
HILPDA, HLF, HOPX, IFI44, IFITM1, IGBP1, IKZF1, IL17RB, IL1R1, IMP3, INSR, ISCU, JAK1, KCNJ15, KCNJ8, KCNK3, KCNQ1, KIAA0930, KIF5C, KL, KLF9, KRT14, LDHB, LDLRAD4, LRP2,
LSP1, LTF, MAOB, MAPT, MDH1, MECOM, MET, MFAP3L, MGAM, MGRN1, MID1IP1, MLH3, MME, MMP9, MNAT1, MREG, MRPL57, MRPS16, MSMB, MSRB1, MTRR, MUC1, MVP, MXRA7, MYBPC1,
NCKIPSD, NDRG2, NFIB, NKX3-1, NOL3, NQO2, NR1H3, NRBF2, NRN1, NUDT9, OLFM1, ORM1, OSBPL1A, OXA1L, OXLD1, PAH, PAK1, PCSK6, PDE2A, PIK3R1, PLAGL2, PLPP3, PLSCR3, PODXL, POLR2L,
PRPS2, PTGDS, PTGER3, PTGES, PUDP, PXMP4, RAP1GAP2, RASGRP1, RBPMS, RGCC, RGL1, RGS5, RIDA, RNF167, RRAGD, RTN2, S100P, SCUBE2, SDC2, SERPINB5, SERPINF1, SGK1, SHB, SKP2, SLC25A11,
SLC29A1, SLC31A2, SLC35E3, SLC37A4, SLC39A14, SLC3A1, SLC5A6, SLC6A3, SMC1A, SOD2, SPR, SRSF5, STK39, SULT1C2, SUPV3L1, SUV39H1, TBXA2R, TFAM, TGFBR2, TIMM9, TIMP3, TMC5, TMEM204, TMEM223, TMSB15A,
TNFRSF14, TNIP1, TNS1, TOB1, TRAF5, TRAPPC4, TSC22D3, TSPAN14, TUBA4A, TXNIP, TYRP1, VAMP3, VPREB1, VWA1, WFDC2, ZBTB16, ZBTB18, ZDHHC6, ZNF22

Down-regulated or lower (249):
ABCG2, ABHD2, ABHD4, ADA2, ADAM28, ADD2, ADGRG6, ADGRL2, AEBP1, AHI1, AHNAK, AIM2, AKAP12, AKR1B10, ALOX5AP, ANXA1, APLP2, ARL4C, ARPC1A, ASAP2, AXL, AZU1, BASP1, BEX1, BHLHE41,
BICD1, BLVRB, BMP4, BMP6, BSCL2, BSG, CAPRIN2, CASD1, CD163, CD36, CDH1, CDH19, CDH6, CDK6, CFD, CFDP1, CLEC2B, CLIP3, CLTB, COL1A1, COL6A3, COLEC12, COMMD3, CPS1, CREB3L2,
CST1, CTNNA1, CTSB, CXADR, CXCL8, CYP2C9, DCLK1, DDX10, DEFB1, DEGS1, DHRS11, DHRS3, DKK1, DLC1, DLX2, DMXL2, DOCK10, DOK5, DST, DSTN, E2F2, EDN3, EFHC1, EIF5A, ENO2,
ESR1, FBXL7, FCGBP, FEZ1, FMR1, FOS, FOSB, FOSL1, FSD1, FZD10, FZD6, GAD1, GCLM, GDF15, GNG11, GPM6A, HHIPL2, HMG20B, HMOX1, HOMER1, HSP90B1, HSPA1A, ID4, IER3, IGF2BP3,
IGFBP2, IL6, ITPRID2, KCTD12, KDM5D, KLF4, KLF6, KRT16, KRT18, KRT19, KRT6A, KRT6B, KRT8, KYNU, LAPTM4B, LIF, LMNA, LSM5, LXN, LYPD1, MACF1, MAFB, MAGEA1, MAGEA12, MAGEA3,
MAGEA6, MAGEB2, MAP1B, MARCKS, MATN2, MCOLN1, MCUB, ME2, MED1, MED13, MEIS1, MFSD1, MGAT4B, MMD, MMP16, MTDH, MYOF, NAMPT, NAV3, NDRG4, NFKBIB, NOTCH2, NPAS2, NPEPL1, NRCAM,
NRIP1, NTS, NVL, OAZ1, OLFML3, OPN3, PBX1, PBX3, PDIA3, PDLIM5, PERP, PGD, PHIP, PHLDA1, PIEZO2, PITRM1, PLAC8, PLAT, PMP22, POR, POSTN, PPP1R15A, PRAME, PRKCA, PRKDC,
PTN, PTX3, RAB2A, RALB, RBP1, RCAN1, RELB, RGS10, RGS4, RNASE6, RNASET2, RTN1, RUBCNL, S100A10, SACS, SCAF4, SCD5, SCG2, SCGB2A2, SCN3A, SERPINB2, SINHCAF, SLC12A8, SLC25A14, SLC25A24,
SLC3A2, SLC43A3, SLC7A11, SOX11, SPANXC, SPEN, SPRR3, SQLE, SQSTM1, SRC, SSX1, SUSD4, SYNGR3, TALDO1, TBL1XR1, TBL2, TDO2, TENM3, TEX10, TFF3, TFPI2, TGFA, THBS2, TLE4, TLR4,
TM4SF1, TMEM100, TMEM255A, TMEM45A, TMOD1, TMX4, TNFRSF11B, TNFRSF17, TNIK, TPD52, TRPM4, TUBB2A, TXN, UBA6, UBE3B, UCHL1, UGT2B17, VPS28, WT1, XPOT, YWHAZ, ZEB2, ZFPM2, ZSCAN18
